Organism: Homo sapiens
Source: Harmonizome dataset LINCS L1000 CMAP CRISPR Knockout Consensus Signatures
Set type: gene perturbation
Association: gene-gene associations by differential expression of gene A following perturbation of gene B
Measurement: gene expression by L1000 assay

Increased expression (250):
GRB7, PCNA, CA2, SLC4A4, SNAP25, TFRC, GNAS, CLC, S100P, CXADR, CDH6, CXCL8, TGFBI, RAB4A, MS4A3, SST, NME4, ELANE, DEFB1, SPINK1, FNDC3B, DIPK1A, GRIA2, S100A10, TMEM100,
IFI27, PRKACB, REG1A, AQP3, ANOS1, TXNDC9, RNH1, ITM2C, CCND2, GABRE, SCRG1, LYPD1, ACKR3, ATP9A, PCLAF, MSLN, ARNT2, SULT1C2, SOX9, DNAJB6, ITGAV, TNFAIP8, PPA1, BTG3, SEPTIN8,
PGAP3, LRP4, DUSP2, YWHAB, PFKP, CLDN10, KIF20A, AKR1C3, MAOA, RBMS1, CDKN1A, CRIP1, NCK1, LITAF, ENPP2, TNFSF10, NSA2, MPO, RAB32, POSTN, GSDMB, ANXA3, KCNJ16, FKBP11, UGT2B28,
TESC, SRGN, SLC25A5, ERBIN, ITIH5, MECOM, FA2H, MAP4K4, DEFA4, OMG, DAXX, FGFR3, TENT5A, CXCL5, HEY1, CEACAM8, CEMIP, ITGB4, ASS1, TGM2, PPFIBP2, MYRF, PMP2, PRKCA, REG3A,
FOXC1, COL9A3, CSTA, GPRC5C, CASP7, SLC26A3, TMPRSS4, PLCB1, MAST4, PPARG, CDK2AP2, NRCAM, HACD3, ATOX1, CLTB, GALNT3, FOXF1, DNAJC6, HAT1, PON2, MGLL, PDE1A, EMX2, CXCL1, GAREM1,
SLC30A1, IL1R1, TAC1, RUNX3, SOX11, JAG1, RAB9A, ADAMTS1, LAMP3, STMN2, MMP10, RGS5, GRAMD2B, LIMA1, ITGA6, OCRL, IL6, ADM, QPCT, RUBCNL, HINT1, TOB1, KIF2A, ACSBG1, CDS2,
SMYD2, PLPP3, NCAN, KBTBD11, PLPPR4, CENPU, RPS27L, CCNB1, PURA, SLC24A3, LIMK2, EGR1, ZG16, KRT20, MVP, UQCRQ, CD40, USH1C, CNR1, PDE10A, L1CAM, PIAS1, EGLN3, DNAJB9, ATP5MC3,
HP, GNE, CHGB, CHN1, BAALC, STK17A, SUPV3L1, PPP2R2B, PLPPR1, PSCA, ALOX5AP, TSPAN1, HCRT, GPD2, KRT23, PIP4K2C, NSG2, GNAQ, PRG2, RRAGC, CRK, GRIA1, PARP8, POU2AF1, AKAP8,
GPM6A, S100A6, TAP1, MDH1, BPI, MRPS2, FGF2, ITGB6, PFDN1, PSMD14, CDC42EP4, GPA33, NUSAP1, RNASE3, SPON1, HOXB7, EPHB6, ETV5, CAMP, HSPA1A, ISG20, CYB561, PRKAG2, CCDC68, LGALS4,
NDUFS4, GCNT3, UCP2, RBCK1, COQ10B, ACVR1B, ST6GAL1, CPA3, PRSS21, H2BC9, DPP8, KLF9, INHBA, MAN2A1, MZT2A, YPEL5, SEMA6A, RGCC, AFTPH, ATXN1, PDE4B, ANXA11, DDX42, SLC25A1, CCL22

Decreased expression (248):
DLK1, SFRP4, BLTP2, MB, CKM, ESR1, KLHL41, ACTA1, CCN2, CILP, AEBP1, TNNC1, MYL1, PEG10, CPVL, TNNI2, TSPAN4, TNNC2, TTN, LSP1, CXCL12, MEF2C, RAD23B, CDC20, STK10,
SIRT3, RPS4Y1, PLS3, ENO3, ACP3, MYL2, IGFBP2, CDH1, STEAP1, GREB1, PDGFRL, MFAP2, LRRC17, MYOT, SERPINA1, MYL11, CX3CR1, CPM, MAGEA3, ENPP1, VTCN1, THBS4, ALB, BGN, VNN1,
MYH2, GAS1, SYNE3, SFRP1, FLI1, TPM3, SVIL, MYBPC2, CSRP3, DCN, ECM1, CRYBG1, MYBPC1, LAT2, LRRC15, ZBTB18, IGF1, VPREB1, IGF2BP3, TNNI1, SRPX, MYB, MYOZ1, CEL, PRPF4,
TXNIP, C2CD5, FMO2, SLN, AREG, COMP, FST, SERPINA5, RDH11, NCKAP1L, IL32, KLF10, CLPX, ANXA6, DENND2B, PDGFD, XPO7, ENO2, MGP, MAOB, SMPX, F13A1, AK1, AP1S2, PRELP,
COPS7A, PEG3, LCP1, OSR2, TSPYL4, LAPTM4B, ATP2A1, CLEC2D, ZFP36L1, LPCAT1, CAPZB, LTBP1, TNNT3, GSTA1, MAGEA12, NT5E, RXRA, OGN, CMAS, PDLIM2, SLC47A1, ACTN2, GRP, TFF1, GABRP,
MTERF3, AKR7A2, ADGRE1, USP13, ASPN, NR0B1, RRS1, FMO1, TDO2, FUS, ERG, TNNT1, APOA1, FXYD1, NPY, NPY1R, CA3, NRN1, MLPH, PDLIM5, PALMD, ZNF91, IL7R, TMEM158, PPL,
MME, TNS3, NAT1, IGFBP6, HMGCS1, PLA2G2A, FABP7, ALDH1A1, HMG20B, NAV3, SLC5A6, VDAC1, CLDN3, IGFBP4, LDB3, ACADVL, SPINK2, ELK3, SMCO4, NKX3-1, ZNF274, ABHD6, APOA2, PDLIM3, GAMT,
SLIT2, PYGM, BIN1, NVL, SDC1, ALDH1A2, GLG1, ENG, MYBL1, CCN5, COL6A3, MYOZ2, CDK9, NID2, ELP5, AHSG, BLNK, ACTC1, H1-0, ISLR, TIMM22, KRT5, GATD3, IRS1, FBLN5,
RECQL, TTC39A, LTBP2, TMEM38B, CD8A, MAFB, FLRT2, CDK19, SLC27A2, FZD7, LAPTM5, AIF1, LEF1, MYH10, TUBGCP3, CYP51A1, LUM, CD163, IQGAP2, C1RL, COL2A1, KCNS3, ZNF185, CTSK, FPGS,
TRIB2, MFHAS1, COL6A2, TSPYL5, KLK12, PIK3CD, CCNA2, ERLIN2, SLC43A3, C1R, AMBP, GSTA4, PRMT1, MERTK, ANGPTL2, CD300A, MMP7, PTGIS, LDOC1, LAPTM4A, HPGD, PDIA3, AMPD1

Set: PCTP
phosphatidylcholine transfer protein.  (NCBI Entrez Gene Database, 58488)
Link: https://ncbi.nlm.nih.gov/gene/58488
